Organism: Homo sapiens
Source: ChEA3 benchmark signatures
Content: genes that go up after a single transcription factor is knocked out, knocked down or overexpressed (GEO study)

Genes (389):
ADAM10, ADAM9, ADD3, ADH1B, ADH5, ADI1, ADIRF, AEBP1, AHNAK2, AHR, AIDA, AKAP12, ALCAM, ALDH3A2, ALDH9A1, AMOTL2, ANGPTL2, ANP32B, ANTXR2, ANXA4, ANXA5, ANXA6, ANXA7, AOX1, APEX1,
APPL2, ARL6IP1, ARL6IP5, ARMCX1, ASL, ATP5F1B, ATP5PB, ATP8B2, ATRAID, AVPI1, BSG, BZW1, CANX, CAPG, CAPN2, CAPNS1, CAV1, CAVIN1, CCDC51, CCDC80, CCN1, CCN2, CCN3, CCN5, CCNG1,
CCNI, CD164, CD59, CDC25B, CDIPT, CFL2, CHRDL1, CITED2, CKS1B, CLDN11, CLEC3B, CLGN, CLIC4, CLU, CNBP, CNIH1, CNN3, CNTN3, COL1A2, COL3A1, COL5A2, COL6A3, COLEC12, CORO1C, COX7C,
COXFA4, CREG1, CRYAB, CS, CSDE1, CTHRC1, CTNNB1, CTSB, CUTA, CYBRD1, DDR2, DDX3X, DDX5, DEGS1, DEK, DKK1, DPYSL2, DUSP1, DUT, DYNC1I2, EDIL3, EEF2, EGR1, EHBP1, EID1,
EIF2S3, EIF3CL, EIF3E, EIF3L, EIF4B, EMP3, ERH, FAP, FBN1, FGF7, FHL1, FHL2, FOS, FSTL1, FZD6, GABARAP, GAS1, GAS6, GASK1B, GDF5, GLIPR1, GNG12, GNPDA1, GNS, GOLPH3,
GPX4, GPX8, GTF2IP1, H1-0, H2AZ1, H2AZ2, H3-3B, H3P6, HAPLN1, HIF1A, HINT1, HMGB1, HMGB2, HMGN1, HMGN2, HMGN3, HMGN4, HNRNPA0, HNRNPK, HOXC6, HSP90AB1, HSPA1A, HSPA1B, IER2, IER5,
IFI16, IFITM2, IFITM3, IGFBP4, IGFBP6, IGSF10, IL6ST, IQGAP1, ISLR, ITM2B, KCNK2, KIF5B, KLF10, KLF4, KPNA2, LAMC1, LAMP1, LAMP2, LAMTOR1, LAPTM4A, LAPTM4B, LIMA1, LMNA, LOXL1, LRRN4CL,
LY96, MAN1A1, MAN2A1, MARCKS, MAT2A, MATN2, MATR3, MCL1, MEIS2, MEST, METRNL, MFAP2, MFAP4, MFAP5, MFSD1, MGAT4B, MICU2, MIR100HG, MIR1244-3, MORF4, MORF4L1, MRFAP1, MRPS24, MSN, MT-CO1,
MTPN, MVP, NAA50, NACA4P, NARS1, NBPF11, NBPF14, NBPF15, NBPF9, NCOA4, NDN, NDUFA12, NEAT1, NEDD8, NIBAN1, NNMT, NONO, NORAD, NPTN, NR3C1, NSA2, ODC1, OLFML1, OLFML3, PABPC3,
PABPC4, PAMR1, PCBP1, PCDH18, PCDHGA8, PCNA, PCOLCE, PDGFD, PDIA6, PDP1, PFN1, PFN2, PGRMC2, PHB2, PHYH, PJA2, PKIG, PLAU, PLK2, PLP2, PLPP1, PLPP3, PLS3, PLSCR4, PNMA1,
POLR2L, PPIC, PPL, PPP1CC, PPT1, PRDX6, PRKAR1A, PROS1, PRRX1, PSAP, PSG7, PTGES3, PTMA, PTTG1, PTTG1IP, RAB10, RAB23, RAB8B, RAD21, RAD23B, RAN, RBMS1, RBX1, RCN1, RECQL,
RHOA, RHOBTB3, RNASE4, RNF11, RNH1, RPL11, RPL12, RPL18AP3, RPL22L1, RPL26, RPL29, RPL36, RPL36A, RPL4, RPL7A, RPL8, RPS26, RPS5, RPS6, RPS9, RRAS2, RTL8C, RTN3, S100A10, S100A16,
SASH1, SCP2, SDC4, SDCBP, SEC11A, SEC31A, SEC61A1, SELENOF, SELENOP, SEMA3C, SEPTIN10, SERBP1, SERINC1, SERTAD2, SGCE, SGK1, SH2D4A, SH3BGRL, SH3BGRL3, SH3D19, SLC25A5, SLC38A2, SLC40A1, SMIM19, SNHG29,
SNX6, SNX9, SPARC, SRP14, STAM, STMN2, STOM, STT3A, SULF1, SUMF1, SUMO2, SYPL1, TCF4, TCF7L2, TGFBR3, THY1, TM9SF2, TMBIM1, TMBIM4, TMBIM6, TMED10, TMED2, TMED7, TMEM123, TMEM14C,
TMEM230, TMEM258, TNXA, TOB1, TOMM20, TOP2B, TPP1, TRAM1, TRIM22, TRMT5, TSPAN4, TSPO, TUBA1A, TUBA1B, TUBA1C, TUBB, TUBB3, TUBB4B, TWIST1, TXNIP, TYMS, UBE2E3, UGCG, UGDH, UQCRFS1,
UQCRH, VAT1, VCAN, VCL, VGLL3, WDR82, XPOT, YBX3, YTHDF3, YWHAQ, YWHAZ, ZDHHC7, ZFP36, ZMAT3

Experiment: TWIST2 MUT N HUMAN GSE16524 CREEDSID GENE 2262 UP
